Organism: Rattus norvegicus
Source: Enrichr library TG GATES 2020
Set type: genes differentially expressed in rat or human cells and tissues after a compound
Resource: https://toxico.nibiohn.go.jp/english/

Genes (172):
Bcor, Gramd4, Msl3l2, Mcm4, Ube2b, Itga7, Il1b, Kng2, Adgre1, Sdc1, Marcks, Sh3bp5, Xiap, Zeb2, Gatm, Wwc1, Eef1akmt1, Retreg1, Cldn25, Taf1, Crb3, Insig1, Mknk2, Nrip1, Mmp2,
Mtap, Socs3, Apol9a, IRGM1, Igtp, Slc39a10, Slc34a2, Serpinb9, Mpdz, Dock11, Rbl1, Pard3, Acer2, Bcl2l11, Rab32, Slc13a4, Eif4ebp3, Usp2, Shisa3, Nectin2, Shroom1, Por, Irx1, Ip6k2, Rin3,
Slc38a3, Foxh1, Cpxm2, C11h21orf91, Cpap, Tmem184c, Wtap, Rpia, Id4, Zfp148, Rasgef1b, Sephs2, Id2, Rnd3, Slc25a33, Akr1c1, Nacc2, Golph3l, Serpine2, Dscc1, Pfkfb1, Ifit2, Arhgap35, Tent5a, Ednra,
Cd5l, Mt2, Spart, Slc25a32, Rasgrp3, Cdc42ep3, Rnf144a, Mtss1, Pspc1, Rgs16, Khdrbs3, Spon2, Slc30a10, Tceal1, Il6r, Zfp207, Smc2, Nr0b2, Clec4a1, Klf9, Zfp322a, Ppox, Rprm, Il1a, Acy3,
Klf2, Bmpr2, TRIM34B, Abhd3, Junb, Dnajc24, Rapgef4, Ifgga2l1, Dipk2a, Nfe2l2, Ackr3, Atosa, Gpr146, Baiap2l1, Pptc7, Tomt, Rasgrp2, Inhbe, Usp30, Skil, Slc17a4, Cxcl12, Cyp26b1, Gucy1b2, Sulf2,
Fmo3, IFI211, Tnfrsf11b, Rab38, Tsc22d1, Cyp4f17, Mfsd2a, Ddhd1, Pla2g4a, Tenm2, Clec4a3, Klf15, Gcnt2, Serpinb6a, Fundc1, Mid1ip1, C1galt1, Inhba, Nudcd1, S1pr1, P2ry14, Enc1, Fzd4, Retsat, Prss23,
Prim1, Ddx52, Tmem263, Rcbtb1, Gramd2b, Mtmr12, Nabp1, Rnf138, Lpin1, Tent2, LOC102555644, CRXOS, Zdhhc2, Asap2, Fstl1, Taf11l1, Cpsf6, Cers6, Tet3, Bmf, Mapk1ip1l, Tom1l2

Gene set: 3hr rifampicin
